Organism: Homo sapiens
Source: Enrichr library RNAseq Automatic GEO Signatures Human
Set type: genes differentially expressed between conditions of a GEO RNA-seq study

Up-regulated or higher (250):
ABCB7, ACAA2, ACBD3, ACBD5, ADH5, AFG3L2, AKAP1, AKAP9, ALG5, ANKMY2, AP1AR, APPL1, ARL14EP, ARL2BP, ARL5B, ARL6IP4, ATP5F1C, ATP5PD, AZI2, BCAS2, BCL2L13, BDP1, BLVRA, BTBD1, BTG3,
CAMLG, CAMSAP1, CAND1, CAST, CBX3, CCNH, CCZ1, CD63, CDKN2AIP, CDV3, CEBPG, CEBPZ, CEP350, CEP70, CFAP97, CLYBL, CNBP, COA8, COPS2, COPS4, COX6C, CTD-3092A11.1, CUL2, CUL5, CWC22,
CWF19L2, CYC1, DBI, DCUN1D5, DDHD2, DDX50, DHX40, DIS3, DNAJB9, DNAJC8, DYNC1I2, DYNC2H1, ECD, ECI2, EEF1AKMT2, EFL1, EIF3A, EIF4E3, ELL2, EMC7, ERCC5, ESD, ETAA1, ETFDH, FAF1,
FAIM, FAM204A, FANCL, FASTKD2, FBXO4, FBXO45, FEM1B, FH, FRG1BP, FRG1CP, FTCDNL1, GBE1, GCFC2, GCSH, GHR, GLUD1, GOLGA5, GOLGA8N, GOLGB1, GPD1, GPX4, GRSF1, GTF2B, HBP1, HCFC2,
HDDC2, HEBP2, HECTD1, HLA-DPB2, HSF2, IAH1, IBTK, ICE1, INPP5F, JADE1, KCTD3, KCTD9, KDM1A, KIF21A, KPNA4, KRCC1, LAMTOR3, LARP1B, LGALS3, LRRC39, MAGOHB, MASTL, MCMBP, MDP1, MIPEP,
MOCS2, MORF4L1, MPC1, MRPL1, MRPL21, MTIF2, NAA20, NAA30, NAA50, NACA, NADK2, NDUFA13, NDUFA5, NDUFB6, NDUFB9, NDUFS4, NDUFS5, NDUFS6, NDUFV2, NECTIN3, NELFE, NIF3L1, NIT2, NOAZFP, NPM1,
NUP54, OARD1, ODR4, OPA1, PBRM1, PCM1, PDCD5, PHB2, PIM3, PLAAT5, POLE4, POLR3GL, PPP1CC, PPP2R3A, PPP2R5A, PRKAG1, PRKRA, PRPF39, PSMA7, PSMB1, PTPDC1, PYROXD1, RANBP2, RARS2, RB1CC1,
RETREG1, RIF1, RMND1, RMP64, RNLS, RP11-321N4.5, RPL21P32, RPL27, RPL32, RPL36AL, RPL37A, RPL9P8, RPS24, RPS25, RRN3, RSL1D1, RWDD1, RWDD4, SAP18, SARS1, SDC2, SDHAF4, SDHB, SESTD1, SETD3,
SHLD2, SLC25A3, SLC25A4, SLC30A9, SLK, SLTM, SMAP1, SMIM19, SMIM20, SNTA1, SNW1, SNX4, SRP54, STAG1, STT3B, SYNCRIP, TADA1, TBC1D23, TBCA, TCEA1, TCP1, TDRD3, THUMPD3, TNKS2, TOMM70,
TOPBP1, TPR, TRMT5, TRPS1, TXNRD3, UBE2E1, UCHL5, UFL1, UNC50, UQCRC1, USP1, USP47, USPL1, UTP20, VAMP3, WBP4, WDR43, WTAP, XPA, ZBTB10, ZC3H14, ZMYND11, ZNF24, ZNF25, ZNF706

Down-regulated or lower (250):
CASP2, CTD-2550O8.5, CCDC32, KREMEN1, RFT1, GGT1, KCNH5, TBC1D3D, WDR97, KLRK1, HMMR, RP4-569D19.5, TMCC3, GARIN1A, TMEM229B, RSKR, CAPN3, PHB1P15, DCST2, TONSL, IGHV3-74, ARHGEF17, NKD1, ST6GAL2, KCNC3,
SINHCAFP3, SFXN5, WNT2B, PPP2R5B, CACNB3, TMPPE, RGL2, MYH9, NHLRC4, PTX3, VWA5B2, PRRG3, SNX27, MYO19, GNL3L, UBE2CP3, CDIP1, SLC13A4, ZNF90, USB1, CYTL1, FAM234B, DELE1, KRT18, CTD-2518G19.1,
STMN3, ADAM19, MCM10, TSACC, TRRAP, PASK, AC073055.2, RP4-597J3.1, MAL, ODF2, LIPT1P1, MTMR11, DEPDC5, SSH1, DENND1A, ALDOB, ZNF429, HNRNPA1P70, RBM22P2, LRRC8A, RP11-504G3.4, EHF, OBSCN, ATXN7L3, OR7E33P,
VAV2, MAP3K12, MIR9-1HG, GABBR2, RP11-62J1.3, GLI2, SLC9A1, FCGR1CP, TEPSIN, RP11-977G19.10, ARMS2, RPL12P21, MFNG, SLC25A44, CTRC, GAL3ST4, AC066615.1, CTD-2033D24.2, RP11-530N7.2, CXCR3, DTX3, ARMC7, OSBPL7, DNAH17, SLC26A6,
TPTE2P2, RAB15, HS3ST3B1, ACSS1, ANO9, TSPAN18, BTBD19, VSIR, TP53TG5, NAA60, TDRD1, IMPG2, NUTM2F, RAB39B, DENND5A, NMNAT1P1, SLC30A3, IRAG1, IGF2, RP11-503N18.5, LRRN2, TRIM5, SEZ6, KSR1, PDLIM7,
LZTS1, CTD-2207O23.3, TMC4, PAFAH1B3, GARS1P1, RP5-850E9.3, CHRNG, CDH4, ST3GAL2, MRPS18AP1, CD177, AC087163.2, OIT3, C2CD3, INPP4A, RP11-317F20.2, CTD-3214H19.4, CTD-2062F14.2, ACKR2, EPHB3, MEX3B, MTND1P8, SEMA5A, UGT1A6, RP13-93L13.2,
SH2D3C, ADAMTSL5, FLT3LG, FCGR1A, RHPN1, TSHZ3, LURAP1, CAPS, RP11-177C12.4, PNMA3, IGF1R, RPL32P3, DHRS1, PMEL, TMEM210, ACTG1P9, CD93, ST6GAL1, DNAH10, ZNF586, HLA-DQA2, MYADML, ATP11A, RP11-745O10.4, HDAC4,
NKAIN1, ASLP1, KLHL35, RAB3B, SARDH, CTXN2, NEDD8-MDP1, PGBD4, PGF, DCAF15, RP11-484L7.1, SKIC2, NIPAL4, NECAB2, A1BG, UBE2L4, SH3TC2, RP11-144C15.1, TNRC6B, SH2D2A, CNPY4, GPR85, AP1S3, SLC23A2, CPLX4,
LRRC36, SH2D3A, CDKL1, TBCD, HCG9P5, DGKA, SIAH3, RPLP0P2, TOP6BL, PPP4R4, RUBCN, GBA1LP, AC114812.9, TMEM45B, KCNJ3, EPCAM, RPS14P4, SGSM2, PGS1, RAX2, MTCO1P28, UBASH3A, SAPCD2, RP11-231C14.6, KRT18P39,
NEK2, KRT8P46, PLEKHG7, CPZ, NCDN, STMND1, PPM1F, CASP10, CICP27, ADD2, CORO7, PTCD1, LRATD1, ZNF280B, SLC5A11, ZNF154, EIPR1, TMEM138, ZNF66, DRC3, HIP1, PITPNM3, NCALD, MIR1199, PCLAF

Gene list: Decreased Oxygenation People Obesity GSE152991 1
Study: GSE152991
